Organism: Homo sapiens
Source: CM4AI KOLF21J CRISPRi Gene Perturbation Atlas, Harmonizome

Up-regulated genes (212):
A1CF, ABO, ACOD1, ACR, ACVRL1, ADRA2A, ALOX15B, AMBP, ANXA8, APOF, AQP4, ARHGEF38, ASL, AVPR1A, BCL2A1, BIRC7, BTN2A2, C15orf62, C18orf32, C4BPA, CA11, CARD18, CATIP, CCDC102A, CCDC159,
CCDC38, CCNB3, CD274, CDC20B, CER1, CFAP97D1, CH25H, CHIT1, CHRNG, CLDN2, CLEC5A, COL17A1, COL20A1, COL22A1, CPA1, CT55, CTF1, CTSO, CYFIP1, DCAF12L1, DNAAF1, DPEP2, DPYSL3, EEF1AKMT2, EIF4E1B,
ENTHD1, EPO, EPS8, EXOC3L4, EXOSC1, EXTL1, FAM180A, FAM186A, FAM81B, FER1L6, FGF10, FGF16, FOXG1, FRMD8, FXYD2, GATA2, GATA4, GATA6, GCKR, GCM1, GFRA3, GGTA1, GPR108, GPR4, GSTT2,
GUCY2D, H3C14, HES4, HOMER3, HSD17B1, HSD17B13, HSD3B2, IFT43, IGF1, IGFL3, IK, IL12A, IL1R1, IL22RA1, IL2RB, ITGAX, JPH2, KCNA5, KCNK15, KCNT1, KLF4, KLF5, KLHL35, KRT15, LHX5,
LOC112694756, LOC124903317, LRRC2, LTB4R2, MAD1L1, MAMDC4, MAP3K7CL, METTL21C, MISO1, MMP13, MON1A, MTTP, MUC1, MUC17, MUSTN1, MYBPHL, MYEOV, NAT1, NAT2, NDRG1, NECAP2, NHERF4, NPIPA6, NR4A3, OIT3,
OR1L8, OR51Q1, OTOF, OTP, PARP3, PCDHGB3, PDZRN4, PKDREJ, PLA2G4B, PLCD4, PNPLA1, PON1, POTEF, PPP1R14C, PRDM16, PSORS1C2, PTH1R, R3HDML, RAD54L2, RANBP3L, RBM20, RBM27, REELD1, REN, RFPL2,
RHOXF1, ROPN1L, RPL15, S100Z, SART1, SBF1, SEMG1, SERF1B, SH2D6, SHISA7, SLC10A6, SLC22A11, SLC2A7, SLC38A11, SLC5A1, SLC5A7, SLC7A9, SLC9C2, SLITRK1, SLURP2, SMIM22, SORD, SPACDR, SPDEF, SPEGNB,
SPP1, STYXL2, SYT15, TBCD, TBX10, TCF21, TEC, TEKT2, TFEB, THOC7, TMEM100, TMEM151A, TMEM218, TMEM254, TMEM81, TMPRSS5, TNFRSF19, TPBGL, TRIM55, TRIM67, TRPC5OS, TTC36, TTL, TTLL2, TUBGCP4,
UPK3B, UTS2B, VCX3A, VMO1, WFDC13, ZNF467, ZNF679, ZNF750, ZNF76, ZNF793, ZNF98, ZP3

Silenced gene: EPM2AIP1
